# GENES_CORRELATED_WITH_RRAGC_DEPENDENCY

Organism: Homo sapiens
Source: MSigDB 2026.2.Hs, computational perturbation signatures

Genes correlated with the sensitivity to CRISPR knockdown of gene RRAGC. The procedure to generate this gene set is as follows: we began by generating a CRISPR sensitivity vector using the negative relative cell viability readouts from the DepMap CRISPR screen (release 25Q3, Broad Institute) for gene RRAGC. We aligned this dependency data with DepMap global mRNA expression data (CCLE mRNA, release 25Q3), retaining only the 1,106 cell lines present in both datasets. The overlapping samples were randomly partitioned into a Training Set (66%) and a Test Set (34%). Using an information-theoretic association metric, we quantified the association between the CRISPR dependency target and the mRNA expression of every gene in the training set. This process ranked genes based on how closely their expression aligned with the specific gene RRAGC CRISPR dependency. Subsequently, we performed a gene set optimization procedure. Using varying numbers of the top-ranked genes we constructed candidate gene signatures. We then computed the association of their ssGSEA-derived enrichment scores against the CRISPR target, and identified the gene set size that maximized the association score in the training data. This procedure defined the final genetic perturbation-based gene set for gene RRAGC. Finally, we validated the gene set against the target in the test set to ensure it exceeded a minimum association threshold (0.20).

Members (100):
- ANXA3 (annexin A3)
- RNF144B (ring finger protein 144B)
- NTN4 (netrin 4)
- RNF223 (ring finger protein 223)
- TRIP10 (thyroid hormone receptor interactor 10)
- MIA2 (MIA SH3 domain ER export factor 2)
- ANXA8 (annexin A8)
- S100A11 (S100 calcium binding protein A11)
- LCN2 (lipocalin 2)
- GPRC5A (G protein-coupled receptor class C group 5 member A)
- FGD6 (FYVE, RhoGEF and PH domain containing 6)
- C19orf33 (chromosome 19 open reading frame 33)
- TMEM265 (transmembrane protein 265)
- FGFBP1 (fibroblast growth factor binding protein 1)
- SAA1 (serum amyloid A1)
- PPP1R13L (protein phosphatase 1 regulatory subunit 13 like)
- TNS4 (tensin 4)
- ZBED2 (zinc finger BED-type containing 2)
- GJB5 (gap junction protein beta 5)
- CDC42EP2 (CDC42 effector protein 2)
- EPS8L2 (EPS8 signaling adaptor L2)
- COL17A1 (collagen type XVII alpha 1 chain)
- S100A16 (S100 calcium binding protein A16)
- FOXQ1 (forkhead box Q1)
- TGM2 (transglutaminase 2)
- SLPI (secretory leukocyte peptidase inhibitor)
- NABP1 (nucleic acid binding protein 1)
- TSPAN1 (tetraspanin 1)
- GJB4 (gap junction protein beta 4)
- MMRN2 (multimerin 2)
- PROSER2 (proline and serine rich 2)
- PI3 (peptidase inhibitor 3)
- MAP3K8 (mitogen-activated protein kinase kinase kinase 8)
- XDH (xanthine dehydrogenase)
- ADAM8 (ADAM metallopeptidase domain 8)
- TACSTD2 (tumor associated calcium signal transducer 2)
- A4GALT (alpha 1,4-galactosyltransferase (P1PK blood group))
- LAMB3 (laminin subunit beta 3)
- TINAGL1 (tubulointerstitial nephritis antigen like 1)
- SACK1A (scaffolding CK1 anchoring protein A)
- KLK8 (kallikrein related peptidase 8)
- IL18 (interleukin 18)
- C3 (complement C3)
- GSDMC (gasdermin C)
- ZC3H12A (zinc finger CCCH-type containing 12A)
- CLDN1 (claudin 1)
- CYP4F12 (cytochrome P450 family 4 subfamily F member 12)
- GJB3 (gap junction protein beta 3)
- AREG (amphiregulin)
- RHOD (ras homolog family member D)
- PAQR7 (progestin and adipoQ receptor family member 7)
- RAPGEF3 (Rap guanine nucleotide exchange factor 3)
- PKP3 (plakophilin 3)
- TMBIM1 (transmembrane BAX inhibitor motif containing 1)
- IL1RN (interleukin 1 receptor antagonist)
- TMEM156 (transmembrane protein 156)
- CLIC3 (CLIC family member 3)
- NTF4 (neurotrophin 4)
- IL1A (interleukin 1 alpha)
- LAMC2 (laminin subunit gamma 2)
- ADGRF4 (adhesion G protein-coupled receptor F4)
- KRT7 (keratin 7)
- UPK3B (uroplakin 3B)
- CDA (cytidine deaminase)
- CST6 (cystatin E/M)
- MUC16 (mucin 16, cell surface associated)
- ITGB6 (integrin subunit beta 6)
- TBC1D2 (TBC1 domain family member 2)
- SDR16C5 (short chain dehydrogenase/reductase family 16C member 5)
- SCEL (sciellin)
- ALS2CL (ALS2 C-terminal like)
- TRIM29 (tripartite motif containing 29)
- PROM2 (prominin 2)
- SH2D3A (SH2 domain containing 3A)
- S100A2 (S100 calcium binding protein A2)
- WNT7B (Wnt family member 7B)
- PCED1B (PC-esterase domain containing 1B)
- SFN (stratifin)
- PTAFR (platelet activating factor receptor)
- SAA2 (serum amyloid A2)
- PRSS22 (serine protease 22)
- SLC52A3 (solute carrier family 52 member 3)
- SNCG (synuclein gamma)
- LAMA3 (laminin subunit alpha 3)
- MECOM (MDS1 and EVI1 complex locus)
- ARL14 (ARF like GTPase 14)
- PSCA (prostate stem cell antigen)
- LAMA5 (laminin subunit alpha 5)
- KLF5 (KLF transcription factor 5)
- IGFL1 (IGF like family member 1)
- ANXA1 (annexin A1)
- PLEK2 (pleckstrin 2)
- F3 (coagulation factor III, tissue factor)
- IL4R (interleukin 4 receptor)
- PTGES (prostaglandin E synthase)
- BCAR3 (BCAR3 adaptor protein, NSP family member)
- GPR87 (G protein-coupled receptor 87)
- CXCL2 (C-X-C motif chemokine ligand 2)
- PTK6 (protein tyrosine kinase 6)
- KCNK1 (potassium two pore domain channel subfamily K member 1)
